TWIST1
Homo sapiens, Harmonizome dataset LINCS L1000 CMAP CRISPR Knockout Consensus Signatures

twist family bHLH transcription factor 1. Basic helix-loop-helix (bHLH) transcription factors have been implicated in cell lineage determination and differentiation. The protein encoded by this gene is a bHLH transcription factor and shares similarity with another bHLH transcription factor, Dermo1. The strongest expression of this mRNA is in placental tissue; in adults, mesodermally derived tissues express this mRNA preferentially. Mutations in this gene have been found in patients with Saethre-Chotzen syndrome. [provided by RefSeq, Jul 2008] (NCBI Entrez Gene Database, 7291)

Link: https://ncbi.nlm.nih.gov/gene/7291
Set type: gene perturbation
Association: gene-gene associations by differential expression of gene A following perturbation of gene B
Measurement: gene expression by L1000 assay

Increased expression (250):
GNAS, FHL1, RGS5, HOPX, PRDX2, TIMP3, RHOB, MAP7, HSPB8, PTGIS, FLRT3, ARHGEF12, DNMT3A, GUSBP3, CASP2, MYO5C, MN1, ADGRF5, DYNLL1, MGP, MYH11, CUX1, EHD3, ADGRG6, MFAP4,
SFTPD, GUCY1A1, PKD2, CSAD, SPARC, ASPN, PLN, TNS1, GULP1, KRT18, TGM2, SPRR3, CTSZ, TCF4, ECM1, RBPMS, LIMCH1, PTPN13, COL4A5, CEACAM6, ESR1, FILIP1L, CACNA2D2, ACKR3, FN1,
FIS1, BST2, GNG11, SCAF11, KLHL23, CHD9, PNISR, CADM1, TIMP1, BTBD3, AUTS2, GSTT1, SFTPA2, TSPYL4, LRRFIP1, GOLGA8A, AMOTL2, PHACTR2, BGN, COBLL1, SNX1, REEP1, WWC3, SPRR2B, ZDHHC11,
GALNT14, MPZL2, CRY1, TGM1, SLIT2, SFTPC, TBL1X, SLCO4A1, CTPS1, ATP8B1, PTK2, GALNT11, G0S2, GPC3, PNN, FABP4, TMPRSS11E, EGFL6, MSX1, SFTPB, FRMD4B, EIF4G3, ATP2A2, PRKCZ, DPT,
ZNF721, ERG, KRT13, KPNB1, HAUS2, TSPAN13, SORBS1, ELN, CES1, RNF130, SORBS2, PILRB, HNRNPA1, GRK5, DICER1, BCL6, CRCT1, COL4A3, TMEM47, LRP5, ECHDC2, PTP4A3, NOTCH2NLA, AOC3, PLCB1,
MSL1, TULP3, ANKRD11, NDNF, GNG10, WASF1, MTRR, TAGLN, IL1RN, TUBB6, FBLN1, HNRNPL, PSD3, FBXW12, WDR19, FGG, LPP, GOLGA8H, ADGRG2, KMT2A, ENTPD4, MFAP5, ISCU, MTUS1, NR2F2,
EIF2S3, CPE, HBB, ZNF160, MAML1, IL13RA2, FBLN2, ZNF83, RAD23B, MEIS1, XPC, PPP2R5E, PPL, ZKSCAN1, ACAT2, IMPA2, VCAN, RPS26, LTA4H, SC5D, SETBP1, CALD1, NPIPA1, CD99, COL15A1,
KCND3, SCD, SDC2, RARRES2, SIX1, TIGAR, RAPGEF5, LMO3, PBX1, SLC25A6, BAZ2B, FLT1, COL4A6, TMCC1, IFT81, ITSN2, MERTK, GRHPR, TUBA1A, KLC1, SRSF11, MECOM, SLC6A8, SPRR1B, ZBTB20,
FAM120A, ZNF12, MPDZ, MKNK2, ALDH1B1, AOPEP, PXDN, CST3, LAMA5, RETREG1, MARCO, SAMD4A, PRKD2, MYLK, PRF1, NUTF2, SMARCC2, EDNRA, SLC35E1, CAVIN3, NKTR, RCAN2, SLC39A6, MMP2, SIAH2,
TMSB15A, DIP2A, CD93, GOLGA2, LPCAT1, RHOD, CCND2, PRR11, PLEKHA1, AKAP8, NACC2, DLG1, UNC13B, DLST, NPY1R, SOBP, WBP4, SRPRA, HEBP2, FGFR1, HMGB1, BMP2, CDC34, CPT1A, PAFAH1B1

Decreased expression (250):
TIMM22, PUF60, PITX3, FCGBP, FTH1, PADI2, POLG2, MARCKS, CYP1B1, CA2, CLDN8, DDX11, HSD11B2, SLC26A3, FABP7, RARRES1, MT1X, CXCL3, GABRP, GRB7, MT1G, SLC4A4, LGALS4, DIRAS3, MT1F,
C3, GPRC5B, SOX9, AOC1, SLC15A2, GLOD4, EREG, SATB2, EVI2A, CLCA1, SPON1, RGS10, RUBCNL, CCL20, ADAMDEC1, ABCG2, LGALS13, NT5E, KRT20, TUBB2A, PHLDA2, DAXX, HNMT, KRT81, MT1H,
AK4, TNNT1, IL15, HSPA2, PLP1, EAF2, LTF, POPDC3, JCHAIN, VEGFA, CXCL12, LCP1, HMGA1, STEAP1, SCN3A, EGR3, NAV3, SLC39A4, MT1HL1, MS4A12, LGALS3, TMEM14B, GPR183, TM9SF3, MCTP1,
FABP1, GLDC, TRIB2, CARMIL1, GALC, ERBIN, CREB3L1, SRPX, PLAAT4, GPM6A, BBOX1, LCN2, PMP2, DOK5, BHLHE41, ANPEP, OLFML3, WT1, APOD, MDK, TSPAN8, ZG16, FAR2, C1orf115, GUCY2C,
BOP1, AZIN1, ALCAM, KYNU, GALNT10, CHEK2, SST, ZBTB18, LASP1, APOC2, CHP2, ALDOB, SLC67A1, AKR7A2, GFAP, MUC4, UGT2B17, ANXA1, HDAC9, DRC9, CAMK2N1, CUTA, CSGALNACT1, GPM6B, ALOX15B,
CRYBG1, MUC2, MME, MRPS18A, RRAS2, CSTA, AKR1B10, MT1E, MARCKSL1, IKBKE, GPA33, CDH17, C8orf33, BIRC3, S100B, TPD52, TFDP2, PRKCA, PID1, NTS, H1-2, FAM50B, PECR, DHRS9, ATP8B4,
SRGN, RNASE6, MRPS16, TIMP4, TIMM9, LORICRIN, ANO10, CALML5, MYBPC1, IL7, SNAI2, CEACAM7, PRG2, SAMSN1, GADD45A, EEF1D, KAT7, DIPK1A, CA12, CALB1, MAN1C1, PSMB9, F3, MEP1A, ADORA2B,
CLCA4, PTPRZ1, PIK3CA, LYRM4, CDH1, CTSG, COX11, KLK6, ARHGAP15, LY75, CHST2, ARG1, ATP5MC1, CD38, GJA1, AGTR1, ZFAND1, FMO4, NDP, GPR137B, MLF1, FAM171A1, PIGR, SERPINE2, MSRA,
TFCP2L1, EPHB2, CAPG, INAVA, FST, PGAP3, HMGCS2, ALOX5AP, AQP8, TMEM158, PCK1, CCR7, ECI2, SAT1, SLN, HEPH, PTGES, ATP2B1, SLAMF7, CD177, KCNN4, MPHOSPH6, TMEM38B, DUOX2, CCK,
AKR7A3, TCN1, MARCHF3, AKT3, GPX2, H2BC5, CDK12, OLFML2A, SRD5A1, UBE2L6, EYA2, MSMB, YTHDF1, CHI3L2, ERAP2, PLGRKT, CHN1, RGS1, HCRT, MACIR, ITIH2, GUCA2A, CD1B, MAFF, ATP10B
